CPC005 A375 6H-mitoxantrone dihydrochloride-10.0
Homo sapiens, Enrichr library LINCS L1000 Chem Pert

Set type: genes differentially expressed after treatment with a drug or compound
Resource: https://clue.io/

Up-regulated or higher (69):
ABR, ACAA2, ACSL5, ACVR1B, ADAM17, ADCK2, AKAP13, BCKDHB, BNIP3, CALHM2, CCND2, CDH6, CEND1, COPZ1, DDX28, DECR2, DOCK9, E2F1, GART, GNAI3, GNG5, HSPA1L, IDH3B, IDH3G, IER3IP1,
IFNGR1, IFT122, IGFALS, IL16, IL27RA, IL6ST, ITGB2, ITIH4, ITPR1, KDM4C, KIF22, KLRK1, KRT5, LAMC3, MEAK7, MLEC, MRPL24, MSX1, NEU2, NEUROD6, NOX1, NRG1, NSUN6, ODAD2, P4HA2,
PATJ, PDLIM4, PLIN3, PPFIBP2, PPIA, PRDX3, PROM1, PSMB4, RIPOR1, TAFAZZIN, TBC1D1, ULK2, WASHC3, WFDC8, ZNF444, ZWILCH, ZWINT, ZXDB, ZXDC

Down-regulated or lower (188):
AASS, ABCA5, ABCC3, ABCD2, ACAA1, ADAMTS7, ADH5, AGRP, AICDA, AIPL1, AKAP13, ALX3, ALX4, AMACR, AMDHD2, ANGPTL2, ANK1, ANKRA2, ANKRD10, APLP2, APOM, AQP4, ARHGAP28, ARID3B, ARID5B,
ARL4D, ARL6IP1, ARRB2, ATXN7L1, AUP1, BBX, BCAN, BCLAF1, BCR, BFAR, BHLHE40, BMAL2, BNIP3L, BSPRY, BTG3, C5, CA12, CA4, CAB39, CALCA, CAPRIN1, CARMIL1, CASKIN2, CASP10, CASP3,
CASP6, CCHCR1, CCN2, CCND3, CCR2, CCR9, CD5, CD6, CD84, CDC14B, CENPC, CENPM, CEP83, CHRNA5, CHTOP, CLCN4, COPZ2, CPD, CREBBP, CREBZF, CRK, CSH1, CSTF1, CTF1, CTRL,
CTSD, CTTN, CYP27B1, CYP2A7, CYP3A43, DAP, DCAF8, DCLK2, DDX27, DDX31, DDX3X, DDX4, DEPDC5, DERA, DHPS, DHRS2, DHX34, DICER1, DMAC2L, DNAAF2, DNAL4, DOC2B, DPYSL3, DUSP3, EDNRB,
EGFR, EML3, ENTREP3, EVL, FAM149B1, FBXL6, FDFT1, FGFR1, FLNB, FNBP1, FOXG1, FOXN1, FUT3, GJB1, GOLGA2, GRB10, GTF3C5, GUCA1A, GYPA, GYS1, HAND2, HBS1L, HCG4B, HDAC6, HDGFL3,
HEG1, HFE, HLA-B, HLA-C, HLA-DQB1, HLA-E, HOXD10, HS3ST1, HSD17B11, HSP90AB1, HSPH1, IGHM, ISOC1, ITFG2, JMJD6, KAT6A, KIF14, LIPA, LPGAT1, LRRC15, MELK, MTERF3, MVB12B, NALF2, NNT,
NPEPL1, OXA1L, PCM1, POLR1HASP, PPAT, PSEN2, PSMA7, PSPH, RAB3GAP1, RAC2, RFC2, RPL39L, SERPINA6, SESN1, SH3BP5, SKIC2, SLC25A14, SMNDC1, STAT5B, STUB1, SYP, TASOR2, TMEM97, TWF2, USP6NL,
ZNF586, ZNF839, ZNF84, ZNF93, ZNHIT1, ZNRF4, ZP2, ZPBP, ZRSR2, ZSCAN12, ZSCAN16, ZYX, ZZEF1
